Gene set: Hdac1 Drug inhibition (0.5mM VPA for 4 hs) mouse GSE23957 sample 1803
Species: Mus musculus
Database: Enrichr library Gene Perturbations from GEO
Study: GSE23957
Set type: genes differentially expressed after knockdown, knockout, mutation or overexpression of the named gene
Resource: http://www.ncbi.nlm.nih.gov/geo/

Up-regulated or higher (372):
Grina, Fam199x, Mospd2, Fcgrt, Bpgm, Narf, Ntmt1, Tspan15, Tcf19, Slc33a1, Zfp941, Pja2, Sema6c, Zfp760, Or2l13, Mospd1, Ero1b, Ano8, Cnep1r1, Selenoi, Cxcr4, Insig2, Sgtb, Exd2, Dclre1c,
Syt11, Wfs1, Tnfaip6, Ebp, Pcyox1, Slc35e2, Tbrg3, Slc25a16, Ramp3, Jkamp, Plgrkt, Vwa5a, H2-Q5, Lrp12, Gtf3c2, Aph1c, Jade3, Lig4, Ier3, Nipal3, Slc16a13, Piga, Hycc2, Eno2, Zfp30,
Hgsnat, Pfkfb2, Crebl2, Zfp949, Usp3, Cyb561a3, Pramel13, Nphp3, Zfp790, Ccdc88a, Cacna1b, Dnajc12, Ocln, Slc31a2, Krtap10-10, Slc25a33, Ppfibp1, Ing2, Zfp248, Slc1a3, Gramd1b, Rita1, Apobec1, Sepsecs, Lmbrd2,
Stx7, Ttbk2, Slc12a9, Slc35f6, Lyst, Gzf1, Zfp398, 2700049A03Rik, Prnp, Ro60, Usp32, Clcc1, Peds1, Klhl20, Asf1b, H1f3, Kif1b, Rdh11, Zkscan5, Slc9d1, Tcaf2, St6gal1, Marchf8, Synj1, Fyn,
Cyld, Arhgap29, Itpripl1, G6pc3, Polh, Ssx2ip, Tmem74, Gm9927, Ccng2, Mboat1, Crot, Zfp426, Rhod, Phc3, Vps26c, STXBP3A, Gnb5, Pcnx4, Syngr3, St3gal5, Aldh3a2, Zfp825, Ifi30, Plag1, Bcl6b,
Adrb2, Fem1a, Mob3a, Klf7, Acot2, Atl1, Egln3, Tmem132a, Rab11fip2, Ypel3, Kidins220, Nap1l3, Slc71a2, Fam135a, Lipa, Hsdl1, Syngr2, Pnma5, Pkp2, Josd1, Zbtb18, Tpra1, Mboat2, Dnajc3, Cyb561,
Lgals8, Papss1, Trabd, Cfap418, Zfp101, Tmem243, Crb3, Rnasek, Tmem82, Vamp8, Slc2a4, Pimreg, Zfp944, Cnst, Wnk1, Tbc1d23, Cfap300, Tuft1, Neil3, Ppm1k, Galnt12, Rc3h1, Gpx6, Extl2, Tmem67,
Oaz2, Gm15085, Klrg2, Prmt9, Tspan2, Samd8, Soat1, Zfp69, Cenpl, Exo5, Cldn6, Pals1, Cnot6l, Ift56, Mtm1, Pigx, Scamp1, Fmnl3, Lmbr1l, Pfn2, Slc35f5, Cdk20, Tcirg1, Mtmr6, Zkscan16,
Nbeal1, Nt5c3, C030034I22Rik, Panx1, Eid3, Tsku, Slain1, Rab33b, Trip6, Trpc1, Tex15, Spop, Epb41l5, Pif1, Slc66a1, Ferry3, Hacd3, Aicda, Cd24a, Prmt2, Tmem62, Laptm4b, Mak, 2610524H06Rik, Helb,
Tspyl1, Sting1, Stard5, Ctsc, Zfp109, Zfp235, Sptssa, Arpc5, Il4ra, Pip4k2a, Nfkbie, Cpm, Pgap1, Rspry1, Txndc16, Jag2, Fam221a, Usp26, Sh3bgrl, Nceh1, Kdm1b, Tmem45a, Kdm7a, Tbc1d8b, Otud6a,
Zfp551, Tmem50b, Relch, Elf3, Ggta1, Vhl, Gask1b, H1f0, Phospho2, Plekhb2, Zng1, Mturn, Slc11a2, Ppfibp2, Slc9b1, Slc17a5, Tmem19, Atp8a1, Fgd6, Tmem161a, Nemp1, Rit1, Ano9, Usp25, Lrrc1,
Ostm1, Armcx3, Zfp607a, Tbc1d24, Fbxo25, Hpdl, Meioc, Pik3r3, Cables2, Spart, Swap70, Retsat, Cdc14a, Marcks, Slc67a2, Fuca2, Zfp954, Plet1, Napepld, Eif2ak2, Map3k2, Elovl1, Gprasp2, Myd88, Ppp2r5b,
Fn3krp, Malt1, Ssh2, Kcnd1, B230325K18Rik, Sc5d, Slc1a5, Zup1, Zc2hc1a, Gpr155, Nsun6, Bbs5, Sertad3, Vamp3, Pxmp4, Klhl28, Brwd3, Ripk4, Ankrd12, Gng3, Stx17, Gabarapl1, Dram2, Zfp280c, Atp7a,
Dpagt1, Zfp667, Mbnl2, Tmem63a, Heca, Btg2, Pex11a, Arhgap39, Chmp1b, Stat2, Fkbp14, Nicn1, Nxpe3, Ggcx, Iqcb1, Lamp2, Cptp, Pygb, Pi4k2b, Creg1, Dsn1, Rtkn2, Bcorl1, Ift80, Snx30,
Tmem170, Ero1a, Rad51b, Aph1b, Acbd5, Igsf9, Ubxn2b, Tmbim4, Reep2, Stxbp3-ps, Usp44, Ccdc106, Serinc2, Rnft1, Gm6194, Zfp747l1, Ccp110, Kif21a, Spin4, Ldaf1, Traf3ip2, Slc25a30

Down-regulated or lower (228):
1810010H24Rik, 4930445K14Rik, 4930528A17Rik, 4930535I16Rik, Abca1, Akt1s1, Anp32b, Aqp2, Arid1a, Asxl1, Atxn2l, Banp, BC024978, BC027231, Bcor, Bend3, Bnc2, Brpf3, C2cd4a, C77370, Ca2, Ccdc12, Ccdc124, Ccdc54, Ccdc9,
Ccno, Cdc20, Cited2, Clmb, Cnot3, Coil, Crebbp, Crmp1, Dact2, Dmrt3, Dmtn, Dpys, Edn1, Efnb2, Epc1, Epc2, Erf, Fam43b, Fancl, Fbln5, Fgf17, Fgf5, Fgfbp1, Fis1, Foxd3,
Foxh1, Foxi3, Foxp4, Fzd7, Gabrd, Gatad2b, Gdf3, Gja1, Gli1, Gm10548, Gm5114, Gmeb2, Gnrh1, Gpat2, Gpc4, Gstm6, H2-Q8, Hcfc1, Hfe, Hmga1b, Igfbp3, Igsf23, Ing5, Inhbb, Ino80c,
Irf2bpl, Irx6, Itga8, Itgad, Jag1, Jsrp1, Kat5, Kcnk4, Khsrp, Klk1b9, Krt17, Lhx5, Lrrc25, Maf, Maml1, Manbal, Map1s, Map4k4, Map6d1, Mbd6, Meis2, Mir18, Mir19a, Mir20a, Mir682,
Mir693, Mir707, Mllt6, Mmp25, Mrgpre, Mrpl54, Mrps18b, Msantd5f10, Msantd5f6, Msx1, Mtcl3, Mycn, Myrf, Nab2, Nanog, Nfyc, Nkx2-5, Nkx2-6, Nmnat1, Myc, Npff, Npy, Nr5a2, Nt5e, Ntn1,
Ntsr2, Or2b11, Or52x1, Pak4, Pax8, Pdgfa, Pdzd2, Phldb1, Pla2g7, Plaur, Podxl, Ppan, Pprc1, Pramel7, Prdm10, Prdm14, Ptrhd1, Rarg, Rasgef1c, Rbm25, Rcor2, Rhbdd1, Rigi, Ring1, Ripply1,
Rmrp, Rnf125, Rnf169, Rnf44, Rnu2-10, Rpp25, Rpp38, Rprl1, Rprl2, Rprl3, Rprm, Rps11, Rps19, Rybp, Sall1, Sall3, Sall4, Sars2, Sbpl, Serpinb9b, Setd1b, Setmar, Sf3a1, Sf3a2, Sh2d4b,
Slc22a13, Smim41, Snora26, Snorc, Snord37, Sox21, Sox7, Spag7, Srcap, Srek1, Styxl2, Taf5l, Tbc1d9, Tbrg4, Terc, Tfap4, Tgfbr3l, Tgm3, Ticrr, Tma16, Tmem17, Tmem39b, Topors, Tor1aip1, Trh,
Trim8, Trp53, U90926, Ube3d, Ubxn8, Upf3a, Uqcc6, Usf2, Vmn1r174, Wdr89, Zbtb2, Zbtb45, Zbtb7a, Zcchc3, Zfat, Zfp1, Zfp36l1, Zfp423, Zfp428, Zfp518b, Zfp553, Zfp57, Zfp617, Zfp710, Zfx,
Zic2, Zscan10, Zzz3
